Organism: Homo sapiens
Source: Enrichr library RNA-Seq Disease Gene and Drug Signatures from GEO
Set type: genes differentially expressed between conditions of a GEO RNA-seq study
Resource: http://www.ncbi.nlm.nih.gov/geo/

Up-regulated or higher (498):
AC013461, ACAN, ACLY, ACTA2, ACTB, ACTG1, ACTN1, ACTN4, ACTR2, ACTR3, ADAM12, ADAM19, ADAMTS1, ADAMTS2, ADGRL2, AHNAK, AKAP12, ALDH1A1, ALDH1A3, ALDOA, AMD1, ANKRD30BL, ANLN, ANXA1, ANXA2,
ANXA6, APLP2, ARHGAP11A, ARHGAP29, ARL6IP1, ARPC1A, ARPC2, ARPC4, ARPC5, ASPH, ASPM, ATAD2, ATP13A3, ATP2A2, ATP2B4, ATP5F1A, AURKA, AXL, BASP1, BIRC5, BMAL2, BNIP3, BUB1, BUB1B, BUB3,
BZW1, C12orf75, C1QBP, CA12, CALM3, CAP1, CAPN2, CAV1, CAVIN1, CBX5, CCNA2, CCNB1, CCT2, CCT3, CCT4, CCT5, CCT6A, CCT7, CDC20, CDC42, CDK1, CDK2, CENPE, CENPF, CEP170,
CEP55, CFL1, CFL2, CKAP5, CLIC1, CNN2, COLEC12, CORO1C, COTL1, CSE1L, CSRP1, CTNNAL1, CTTN, CUL4B, CYCS, DBN1, DCN, DDX21, DDX39B, DEK, DEPDC1, DESI2, DHCR24, DHFR, DHX15,
DHX9, DLC1, DLGAP5, DNAJC9, DNMT1, DPYSL3, DRAP1, DSEL, ECT2, EEF1D, EIF3F, EIF3I, EIF4A1, EIF4G2, EIF4H, EIF5A, ENO1, ESM1, EWSR1, EXT1, F2R, FANCI, FBN1, FEN1, FERMT2,
FGF2, FLNA, FLNC, FOXM1, FRMD6, FSCN1, G3BP1, GAPDH, GLO1, GNPNAT1, GPX1, H1-2, H1-3, H1-4, H1-5, H2AC11, H2AC12, H2AC13, H2AC14, H2AC16, H2AC17, H2AC19, H2AC20, H2AC4, H2AC7,
H2AC8, H2AZ1, H2BC10, H2BC11, H2BC12, H2BC13, H2BC14, H2BC15, H2BC17, H2BC18, H2BC21, H2BC3, H2BC4, H2BC5, H2BC7, H2BC8, H2BC9, H3-3B, H3C1, H3C10, H3C11, H3C13, H3C14, H3C15, H3C2,
H3C3, H3C7, H3C8, H4C11, H4C13, H4C14, H4C2, H4C3, H4C4, H4C5, H4C6, H4C8, H6PD, HAS2, HLA-B, HMGA1, HMGB1, HMGB2, HMGCR, HMGN1, HMGN2, HMMR, HNRNPA1, HNRNPAB, HNRNPC,
HNRNPDL, HNRNPF, HNRNPH1, HNRNPL, HNRNPM, HNRNPR, HNRNPU, HSP90AA1, HSP90AB1, HSPD1, ICMT, ID1, IL6ST, ILF2, ILF3, INSIG1, IPO5, ITGA5, JPT1, KCTD12, KIF11, KIF20A, KIF20B, KIF23, KIF2C,
KITLG, KNL1, KNTC1, KPNA2, KPNB1, LAMA2, LAMC1, LASP1, LDHA, LDHB, LDLR, LGALS1, LHFPL2, LMNB1, LMNB2, LMO4, LOXL1, LRRC59, LTBP1, MAD2L1, MAP1B, MAPRE1, MARCKS, MAZ, MCM2,
MCM3, MCM4, MCM5, MCM7, MELK, METTL9, MIF, MIOS, MKI67, MLEC, MSN, MT-CO1, MT-CO2, MT1E, MT2A, MTRNR2L1, MTRNR2L11, MTRNR2L4, MTRNR2L6, MTRNR2L8, MYH10, MYH9, MYL12A, MYL6, MYO10,
MYO1E, MYOF, NAP1L1, NASP, NAV3, NCAPD2, NCAPG, NME1, NONO, NOP56, NPM1, NQO1, NRAS, NRSN1, NSD2, NUCKS1, NUCLEOLIN, NUDT21, NUP155, NUP205, NUP50, NUSAP1, ODC1, PA2G4, PAICS,
PARP1, PBK, PCDH18, PCLAF, PCNA, PCOLCE, PCSK7, PDE4DIP, PDGFRA, PEG10, PENK, PFKP, PFN1, PGAM1, PGK1, PHLDB2, PLK2, PLS3, PPIA, PPP1CA, PPP1CC, PPP1R14B, PPP2CA, PRC1, PRKDC,
PRMT1, PSMA7, PSMD2, PTBP1, PTMA, PTX3, PYGB, RACGAP1, RACK1, RAD21, RAI14, RAN, RANBP1, RBM3, RBMX, RHOBTB3, RIMBP3C, RP1-34B20, RPL10, RPL10A, RPL11, RPL12, RPL13, RPL14, RPL15,
RPL17, RPL18, RPL18A, RPL19, RPL21, RPL22L1, RPL23, RPL23A, RPL23AP42, RPL26, RPL27, RPL27A, RPL29, RPL3, RPL30, RPL32, RPL35, RPL36, RPL36A, RPL37, RPL4, RPL5, RPL6, RPL7, RPL7A,
RPL8, RPL9, RPLP0, RPLP2, RPS10, RPS11, RPS12, RPS13, RPS14, RPS15, RPS15A, RPS17, RPS18, RPS19, RPS2, RPS20, RPS23, RPS24, RPS25, RPS27A, RPS3, RPS3A, RPS5, RPS6, RPS7,
RPS8, RPSA, RRM1, RRM2, S100A16, SACS, SAE1, SCARA3, SCD, SEMA3A, SEMA7A, SERBP1, SET, SF3B3, SFPQ, SH2B3, SHCBP1, SLC16A3, SLC25A3, SLC25A5, SLC25A6, SLC39A14, SLC5A3, SLC7A1, SMC4,
SMS, SMTN, SNRPB, SNRPE, SPAG5, SPHK1, SPOCD1, SRGN, SRSF1, SRSF2, SRSF3, SRSF6, SRSF7, SSR3, SSRP1, STK17A, STMN1, SUGCT, SUMO2, SUPT16H, TAGLN, TBX3, TCF19, TCP1, TES,
TFDP1, TFRC, TJP2, TK1, TKT, TLN1, TMA7, TMPO, TMSB10, TMSB4X, TNFRSF10D, TOP2A, TPI1, TPM1, TPM2, TPM3, TPM4, TPX2, TRA2B, TRAM2, TRIM28, TRIM55, TRIO, TRIOBP, TUBA1A,
TUBA1B, TUBA1C, TUBB, TUBB3, TUBB4B, TUBB6, U2AF2, UBE2C, UBE2S, UGDH, UHRF1, VCAN, VCP, WDR1, XRCC5, XRCC6, YBX1, YWHAE, YWHAH, YWHAQ, ZFHX3, ZWINT, ZYX

Down-regulated or lower (497):
ABCA1, ABHD2, ACADVL, ACAP2, ACTC1, ADAM10, ADAMTSL1, ADAR, AFF4, AHR, ALCAM, ALPK3, AMOTL1, ANGPTL2, ANKH, ANKRD1, ANKRD28, ANO6, ANPEP, ANTXR1, ANXA5, AP000769, AP2M1, APOL6, APP,
ARF4, ARHGAP5, ARHGEF12, ARID5B, ARL6IP5, ASB5, ATL3, ATP11B, ATP2B1, ATP6AP2, ATP6V0E1, B2M, BBX, BCAP31, BCAT1, BLTP1, BMERB1, BMPR2, BPNT2, BSG, C1GALT1, C6orf89, CALD1, CALU, CANX,
CCDC80, CCN2, CCND1, CCND2, CCPG1, CD109, CD151, CD164, CD24, CD44, CD47, CD59, CD63, CD81, CD82, CD9, CDC50A, CDH13, CDK6, CDKN1A, CERCAM, CFH, CHMP1B, CHPF, CHPF2,
CHRNA1, CITED2, CKAP4, CLIC4, CLMP, CLPTM1L, CLTC, CNPY2, COL12A1, COL18A1, COL1A1, COL1A2, COL3A1, COL5A1, COL5A2, COL6A2, COL6A3, COL8A1, COMP, COPB1, CPD, CRIM1, CRLF1, CRYAB, CTNNB1,
CTSB, CTSD, CTSL, CTSZ, CYB5R1, CYBRD1, DAG1, DCBLD2, DDB1, DDOST, DDR2, DDX17, DDX60, DES, DKK3, DNAJC10, DSP, DST, DTX3L, DUSP4, DYNC1H1, DYNLT3, ECE1, EDEM3, EDIL3,
EDNRA, EEF1A1, EEF2, EFEMP2, EGFR, EIF2AK2, EIF4A2, ELN, ENPP1, EPRS1, EPS8, ERGIC3, ERLEC1, ERRFI1, ESYT2, ETV1, ETV5, EXT2, FAM114A1, FAM171B, FAP, FAT1, FBN2, FGF7, FKBP10,
FKBP9, FLRT2, FMN1, FNDC3A, FNDC3B, FTH1, FTL, FZD6, GALNT10, GALNT5, GANAB, GAS6, GBA1, GBP3, GLB1, GLG1, GLS, GNAS, GNG11, GNS, GOLGB1, GOLIM4, GOLM1, GOLM2, GPX8,
GREM1, GRN, GSN, HAPSTR1, HBP1, HDLBP, HECTD1, HELZ2, HERC6, HIF1A, HIPK3, HK1, HLA-A, HLA-E, HSP90B1, HTRA1, IARS1, ID3, IFI44, IFI44L, IFI6, IFIT1, IFIT2, IFIT3, IFIT5,
IFITM1, IFITM3, IGFBP3, IGFBP4, IGFBP7, INHBA, IQGAP1, IRF9, ISG15, ISLR, ITFG1, ITGA1, ITGA10, ITGA11, ITGA3, ITGA6, ITGA7, ITGAV, ITGB1, ITGB5, ITGBL1, ITM2B, ITPRID2, IVNS1ABP, JAM3,
KDELR2, KTN1, LAMA3, LAMB1, LAMB2, LAMP1, LAMP2, LAP3, LAPTM4A, LGALS3BP, LIMA1, LMAN1, LMNA, LMO7, LNPEP, LOX, LOXL2, LOXL4, LRP1, LRP10, LRP12, LRPAP1, LRRC17, LTBP2, LUM,
LY6E, MACF1, MAGED1, MAGED2, MAN1B1, MAP1A, MAP4K4, MBTPS1, MCFD2, MDM2, MFAP5, MFGE8, MFSD1, MIA3, MICAL2, MMP1, MMP14, MMP16, MMP2, MRC2, MT-CO3, MTDH, MTRNR2L10, MVP, MX1,
MXRA5, MXRA7, MXRA8, MYDGF, MYLK, MYO5A, NAMPT, NBL1, NBR1, NCKAP1, NCOA4, NDRG1, NEK7, NES, NET1, NFE2L1, NGFR, NIBAN2, NNMT, NOMO1, NOMO2, NOTCH2, NPC1, NR1D2, NRP1,
NRP2, NT5E, NTM, NUMA1, OAS1, OAS2, OAS3, OGFRL1, OS9, OSBPL8, OSTC, P3H1, P4HA1, P4HA2, P4HB, PAM, PAPSS1, PARP14, PARP9, PAX7, PBXIP1, PCDHGC3, PCYOX1, PDGFC, PDIA3,
PDLIM3, PGM2L1, PHACTR2, PHLDA1, PJA2, PKM, PLAT, PLAU, PLAUR, PLCG2, PLD3, PLEC, PLEKHB2, PLIN2, PLLP, PLOD1, PLXNB2, PPEF2, PPFIBP1, PPIB, PPP1R3C, PRDX1, PRKAR1A, PRNP, PRSS23,
PSAP, PSD3, PTAR1, PTEN, PTGFRN, PTP4A2, PTPRU, PTTG1IP, PXDN, RAB31, RAB3B, RANBP2, RASA1, RB1CC1, RBPJ, RCN1, RCN3, RGS3, RGS4, RIGI, RNF11, RNF213, RO60, RPL9P8, RPN1,
RPN2, RRBP1, RRM2B, RTN4, S100A4, S100A6, SAMD9, SAMD9L, SAMHD1, SARAF, SAT1, SCAMP1, SCARB2, SDC1, SEC31A, SEC61A1, SEL1L, SEMA3C, SERF2, SERINC1, SERINC3, SERPINE1, SERPINE2, SERPINF1, SETD7,
SF3B1, SGCA, SGCD, SH3PXD2A, SHISA5, SKIC3, SLC20A1, SLC35F5, SLC38A1, SLC38A2, SLC39A10, SLC39A6, SLC39A7, SLC3A2, SLC9A7, SMIM14, SOCS5, SP100, SPARC, SPOCK1, SPPL2A, SPRED1, SPTBN1, SQSTM1, SSR1,
SSR2, STAT1, STAT2, STC2, STK17B, STT3A, SULF1, SUMF2, SURF4, SYNJ2, TAP1, TAX1BP1, TBC1D19, TCF4, TEAD1, TENT5A, TFPI, TFPI2, TGFBI, TGFBR2, TGM2, THBS1, TIMP1, TIMP2, TIMP3,
TM9SF2, TM9SF3, TMBIM1, TMBIM6, TMED10, TMED2, TMED3, TMED7, TMED9, TMEM47, TMEM59, TNC, TNS3, TPT1, TRAM1, TRIM22, TRIM25, TSC22D1, TSPAN3, TTC3, TXNDC15, TXNDC5, UACA, UBB, UBC,
UBE2L6, UBR4, UCHL1, UHMK1, UNC5B, USP9X, VCL, VEGFA, VIM, VKORC1, VMP1, WASHC4, WLS, WNT5A, WWTR1, YIPF3, YPEL5, ZBTB20, ZC3H11A, ZC3HAV1, ZFAND5, ZNFX1

Set: Duchenne Muscular Dystrophy Myoblasts GSE70389
Study: GSE70389
